Gene set: Transciptome 18 Breast Llines GSE152102 5
Species: Homo sapiens
Database: Enrichr library RNAseq Automatic GEO Signatures Human
Study: GSE152102
Set type: genes differentially expressed between conditions of a GEO RNA-seq study

Up-regulated or higher (250):
SEMA3C, SULF2, LNPEP, PI4KA, MGP, BHLHE40, LXN, H2AC20, RAB15, DNAJC22, AREG, TMTC3, MTMR4, SORD, PBX1, HMGB1, TOP2B, TBC1D9, MYB, BCAS3, NUDT3, NUCKS1, EVL, CANT1, TUBA1A,
PPM1H, ZNF704, TRPS1, RERG, PAICS, BAMBI, CSDE1, GNA13, GREB1, ZMYND11, TMEM164, NUP210, H2AC17, ABCB6, CLEC3A, SLC7A2, GFRA1, ANAPC7, C14orf132, ANXA6, SMARCD2, ZHX3, PIAS3, ARPP19, RAB3D,
FBP1, ERBB2, DHX40, PTEN, DOP1B, BCAS1, BCL2, GTF3A, USP32, MYO5C, LAPTM4B, HDHD5, HNRNPH2, ATP5MC2, PFN2, RP11-673C5.1, PRMT6, PPP2R2C, ARFIP2, CCNI, PREPL, CREB3L4, TGIF2, ARHGAP35, PPT1,
TMEM106C, ALDH6A1, TSPYL1, MAGED1, EIF4B, HERC1, TC2N, TFF1, STARD10, APPBP2, ETNK2, RPS6KB1, LRATD2, CPT1A, ISOC1, STARD7, CA12, AK4, TSC22D3, KHNYN, TMEM183A, CEP15, ENSA, TIAM1, CERS6,
FAM20B, LRRC37A16P, INPP4B, SYTL2, AGR2, SPTSSB, FUT9, KRT18, ARFGEF3, CDV3, TSPYL5, RAP2C, GSTM3, EEIG2, NHP2, PPM1D, UBL3, UBTF, RNF139, GSR, H1-3, GDE1, EMP2, UBFD1, DHRS2,
DHTKD1, PARD6B, RETREG2, PLCG1, NEBL, HIPK1, CPNE3, LTBP1, HMG20B, GATA3, HEATR6, CLU, SETD7, SPDEF, TOB1, REST, TRIM37, H2BC21, FREM2, AP1G2, CDYL2, IRF9, ESD, BNIP3, DCLRE1B,
HSPB8, TPD52L1, PDCD4, BASP1, PRSS23, THOC7, H3-3B, PLEKHF2, TTC39A, ESR1, KITLG, ITGB5, ATXN7L3B, FAM234B, SAGE1, SLC6A6, NCOA3, SH3BP5, IPO4, SPOPL, AIF1L, BEX3, TRIQK, MSI2, ABCA3,
HSP90AA1, TCAF1, H1-0, FGFR4, CILK1, HSPA4L, MDM2, SCAMP1, PRLR, HILPDA, DENND2D, DCPH1, MREG, SIAH2, CRISP3, XPO6, PSMD6, JPT1, CRABP2, RMND5B, GRB2, ALDH3B2, CHPT1, BRIP1, GALNT6,
TMPO, MOCS2, SERTAD3, TIMELESS, ELAPOR1, DARS2, PREX1, COX6C, PKIB, FOXA1, SLC39A6, MEST, RHOB, NRAS, CHD6, DLC1, NHERF1, UBR7, PRDX6, GSE1, XBP1, GTF2IP4, CYB561, TRIM33, AR,
FRS2, DKK1, CLTC, DCAF7, YY1, MLPH, TBC1D30, NBN, H3C8, SIKE1, SLC19A2, MOAP1, TMEM64, TXNIP, UNG, KRT8, IGFBP5, HLTF, PCK2, ZMYND8, ERBB3, RAD51C, LARGE1, SLC25A5, MTHFD1

Down-regulated or lower (250):
ABCC4, AC013461.1, ACO1, ACSL1, ADGRF1, AHR, AIDA, AJUBA, AKAP12, ALDH1A3, AMIGO2, ANXA1, ANXA3, AOPEP, API5, APOL6, APP, ARHGAP32, ATP1B1, ATP6V1B2, B2M, BCAR3, BCAT1, BHLHE41, BIRC2,
BMAL2, BROX, BTBD3, BTG1, BTG3, C1GALT1, C3, CALD1, CALU, CAPN2, CASP3, CAST, CAV1, CAV2, CCDC71L, CCDC88A, CCL20, CD44, CD59, CDC42BPA, CDC42EP3, CDCP1, CDH13, CDH3, CDK6,
CFB, CLDN1, CLIC4, CLIP4, CLMP, COL12A1, COXFA4L3, CTSB, CTSC, CTTNBP2NL, CXCL1, CXCL3, CXCL8, CYLD, CYP1B1, DCBLD1, DCBLD2, DDX60L, DENND2B, DSE, EDN1, EFEMP1, EGFR, EIF3M, ELL2,
EMP1, EPB41L2, ERAP1, ERAP2, ERO1A, ERRFI1, ETS1, ETV6, EXT1, EXT2, F3, FADS1, FADS2, FBN1, FBXO32, FDCSP, FERMT1, FGD6, FHIP1A, FLT1, FN1, FNDC3B, FNTA, FSTL1, FXYD5,
GDA, GLIPR1, GM2A, GNE, GOLGA8A, GPCPD1, GPRC5A, GREM1, HAS2, HAUS6, HDAC9, HEPHL1, HIF1A, HMGCS1, HOOK3, HSD17B12, HSD17B2, ICAM1, IGFBP3, IL1A, IL24, IL6, INAVA, ITGA1, ITGA6,
ITGB1, ITGB6, ITGB8, JAG1, KLHL5, KRAS, KYNU, LAMA3, LAMC2, LGR4, LIMCH1, LMAN1, LMO7, LPCAT2, LUZP1, MACC1, MALT1, MGST1, MICAL2, MICB, MKKS, MOCOS, MSN, MTHFD2L, MYO1E,
MYO5B, MYOCD, NAMPT, NCEH1, NCOA7, NEDD4L, NFKBIZ, NIBAN1, NRP1, NT5C2, OSMR, OVOS2P, PALLD, PDE4B, PDE4D, PDLIM5, PGM2L1, PHLDA1, PHLDB2, PLAT, PLD1, PLSCR1, PMAIP1, PMEPA1, PRNP,
PRRG4, PSIP1, PTPN12, PTPN2, PTPRG, PXYLP1, PYGL, QKI, RAB31, RABGGTB, RARRES1, RASSF8, RBMS2, RCAN1, RCN1, RDH10, RND3, RNMT, RP11-726G1.1, RPS6KA3, S100A8, SAMD9, SAT1, SAV1, SERPINA3,
SERPINB2, SERPINB3, SERPINB4, SERPINB7, SESTD1, SH3TC2, SLC16A1, SLC25A37, SLC39A14, SLC39A8, SLC7A6, SMAD3, SOAT1, SOD2, SOX9, SPRED1, ST6GAL1, STEAP4, STRIP2, STT3A, TAB3, TBL1XR1, TGFB2, TGFBI, THBS1,
TIFA, TJP1, TM4SF1, TMBIM1, TMEM123, TMEM45A, TMEM63A, TNC, TNFAIP3, TNFRSF21, TP53BP2, TPM1, TTC17, TTC39B, UBA3, UGCG, VGLL3, WNT5A, WWC2, YOD1, ZBTB38, ZC3H12C, ZDHHC21, ZDHHC5, ZNF532
